# Cell-essential genes in Calu-6

Organism: Homo sapiens
Source: BioGRID ORCS
Library: Avana (CRISPRn, knockout, Cas9)
Format: Pool, negative selection
Genes scored: 17670
Analysis: CERES
Hit criterion: Score.2 (FDR) < 0.05
Study: Meyers RM (2017), PMID 29083409

To identify gene hits at an FDR < 0.05, ORCS estimated FDRs for the CERES Avana dataset using customized gold-standard positive and negative sets of genes. The custom positive set included genes essential in at least 90% of cell lines in both the CERES Avana dataset (PMID:29083409) and the 10 lines included in Bertomeu et al. (PMID:29038160). The custom negative set included genes essential in zero cell lines from one of the two datasets and in <=10% of the other dataset.

Hits (1867):
PSMA6, CHEK1, RAN, SNRPD1, SARS1, DYNLRB1, YARS1, SMU1, EIF2S1, CHAF1B, PSMD14, SNRNP200, PHF5A, CCT3, PSMB3, PPWD1, PSMB5, NEDD1, CDC123, ETF1, HAUS1, SF3A1, PSMA1, RUVBL1, POLR2L,
NARS1, KPNB1, KIF11, ATP6V1B2, GINS2, POLR3A, MASTL, SNRPF, POLR2E, LSM2, PSMD7, WEE1, PSMA3, SNRNP25, DPAGT1, PAFAH1B1, KIF18A, NEDD8, RPL37, VPS25, ANKLE2, PFDN2, LUC7L3, EEF2, VCP,
PRPF19, ATP6V0C, SNU13, SPC24, SS18L2, RPL23, PUF60, NSF, PSMA2, RABGGTB, CDK1, UBTF, RNPC3, RNGTT, HNRNPK, ANAPC11, NUDT21, CDC16, SRSF2, YJU2, SDE2, DONSON, SF1, CDC45, TARS1,
ATP6V1F, TXNL4A, SBDS, FARSB, COPB2, DHDDS, POLR1C, PCNA, RRM2, RRM1, FAU, SNRPB, XAB2, POLR3B, NDC80, RCC1, GUK1, RPL18, SNRPD2, DBR1, RPL11, RPS29, ZMAT5, CWC22, POLR2J,
INTS11, KARS1, PRELID1, POLR2I, UBL5, CKAP5, SF3B4, PRPF31, EIF2B3, WDR82, DNAJC17, UTP15, CSNK2B, RFC3, SNRPE, ZPR1, PSMA5, GINS1, MTBP, RPS15A, PDRG1, CDC20, CDC27, POLR2B, AARS1,
CDC23, RFC2, GGPS1, ATP6V0B, DTL, ECD, PSMA4, PSMB4, QARS1, RPL27, MIS18A, TUBGCP2, RPS13, CHMP6, PRPF38A, ESPL1, RPS16, SRP54, POP5, RPS6, TIMELESS, ORC6, CLNS1A, BRF2, U2AF1,
TBC1D3C, CLTC, SEC61A1, SF3B3, POLR3H, PPP2R1A, DHX37, ARL2, DDB1, BCL2L1, COPB1, CDC5L, RPS9, SLC39A7, EIF4A3, GPN1, ERH, ACTL6A, PLK1, TRAPPC3, CDCA8, RPL24, DHX8, KRAS, RPS11,
ISCU, SEC13, CENPN, DCTN5, ATP6V1A, WDR43, NUP133, RPA1, ZMAT2, PHB1, LRR1, NUTF2, GPN2, CSE1L, RPL19, RABGGTA, HAUS4, CIAO3, EIF1AD, RPS20, DUT, RPL9, MAK16, SEH1L, DDX49,
ISY1, ELP6, TUBB, MTREX, NCBP2, SNRPA1, CARS1, POLR1A, SRSF1, BIRC5, PRIM1, RPL12, POLE, CRCP, NUP85, HSPA9, TBCA, SFPQ, TTC27, RUVBL2, USP5, DHX15, PSMD4, INTS9, UTP4,
NAA50, TRNT1, RSL24D1, MED30, BUD23, EIF5, RRP12, SPC25, EIF3I, HAUS5, RMP64, SRSF3, RAD21, ECT2, PSMA7, CFLAR, SUPT6H, IPO11, RPL17, MMS22L, LSM8, SRP14, MED8, SSU72, PSMG4,
RPLP0, RPL4, EIF2B2, COPA, RAE1, TRMT112, THAP1, PMPCA, NIP7, RPL7, XRCC6, COPS6, TOP2A, ZNF830, SRBD1, NCAPG, ELP5, HARS1, SRSF7, SF3A2, POLR2A, CENPK, DDX10, ARMC7, BANF1,
RACK1, RPL3, RPL14, ANKRD20A2P, USP36, BUD31, BUB3, PCBP1, THOC7, NUP93, CENPW, TOMM22, RPA3, TUBG1, CCT4, SF3B5, PRC1, KEAP1, SNRPC, PSMC5, NUF2, ANAPC4, NCBP1, POLE2, RPL10A,
RPP30, ANAPC2, CFAP298, PRPF8, RPS28, CHAF1A, PFDN6, CDK7, HSPE1, SNW1, SAP30BP, DDX42, RPL18A, SPOUT1, ATP6V1G1, SMARCB1, PSMB6, ALG11, DNAJC9, IARS1, XPO1, CDK9, DYNC1I2, EIF3A, PSMD11,
SBNO1, RPL5, SMN2, CDC73, EFTUD2, LSM7, GINS4, RPS17, GTF2B, CHD4, EPRS1, DSN1, RPS27A, POLD3, PPP2CA, PSMD13, IARS2, DYNC1H1, MCM2, OSGEP, NFS1, U2AF2, SGO1, COPS5, POLR2D,
RBM22, MED11, SNRNP35, BYSL, CAPZB, NPLOC4, PCBP2, AIRIM, NOP56, ABCE1, AURKA, CDT1, RPL8, AURKB, CDC7, TINF2, WDHD1, CIAO1, PSMB2, VARS1, TANGO6, CTCF, DHX9, POLR2C, RPS3,
PPP1R10, RPS19, RPLP2, NUS1, RPS8, PRELID3B, CDCA5, PPP1R8, CHMP5, UTP20, PSMC3, RBM25, TBCD, NMD3, MCM5, CRNKL1, PFDN1, CNIH4, PHB2, TCP1, LTO1, TBC1D3H, SAE1, BUB1B, POLR3F,
FBL, SF3A3, SYS1, RPS23, ATP2A2, PSMD3, SMC2, VPS28, EIF3CL, CPSF4, CCT6A, RBM8A, RACGAP1, GPN3, MCM7, HNRNPC, PRPF38B, POP1, CNOT3, ALG2, LYRM4, RBBP5, U2SURP, TRRAP, HDAC3,
NIFK, NAT10, PPIL4, TBCC, RPAP1, ELP3, RPL32, TUT1, TRAPPC4, RPP40, FOXD4, HSPA5, TSR1, SNRNP70, NLE1, SF3B1, CCT2, DDX54, SLU7, UFD1, DDX55, GEMIN5, NOL10, PSMB7, RBM14,
AK6, CHMP2A, XRN2, DPH3, ZNHIT2, TNPO3, EIF3E, POLR1B, PMF1, DDX56, TBCB, PSMD6, SON, WDR5, PDCD11, WDR74, PELO, SPCS3, HYOU1, KANSL3, PSMD2, RPN1, UBE2I, WDR75, HAUS6,
DAD1, WBP11, INTS3, SF3B2, ILF3, PWP2, TXN, CEP192, RPL35, EBNA1BP2, YKT6, SNAPC1, SNRPG, RPS14, WDR77, CHERP, CCNA2, TONSL, PPP1R12A, UBE2M, POLR3K, NAPA, EIF3D, ATP6V1E1, PRPF6,
MSTO1, PAM16, SRRM1, CPSF1, GPS1, SSRP1, RPL38, RPS25, RPA2, CLP1, HEATR1, NELFB, TRIAP1, DDX59, ELP1, THOC5, UBE2N, KIF23, IPO13, RPP14, DCTN6, MTOR, UPF2, BORA, RPL23A,
NACA, TRAPPC1, LETM1, SAP18, RFC5, HAUS3, ITGAV, RBMXL1, INTS1, RANGAP1, COPS4, RIOK2, DARS1, NFYC, TRAPPC8, PPIE, POLR2F, TUBGCP4, DCTN2, PCID2, BANP, RPAIN, SNRNP27, CTDP1, MARS1,
SART1, NUP43, WDR55, RPL31, SMC3, MVK, MFAP1, COPS3, MED17, MCM6, GTF2E1, COPZ1, CDC37, EIF3B, WDR1, IMP4, ST20-MTHFS, GOSR2, SMNDC1, MIS12, TAF6, TUBA1C, THOC1, SCFD1, WNK1,
CDC42, PAXBP1, MCM4, PSMC1, ACTR8, DNM2, AHCTF1, ALG1, DDOST, WARS1, HNRNPU, EXOSC2, NMT1, EIF3G, IK, EXOSC6, EP400, CENATAC, NRBP1, TXNRD1, ATF4, PREB, SNRPD3, PSMD1, EXOSC8,
RPAP2, MCM3AP, SNF8, RPL26, DTYMK, RBM48, RBM17, NVL, TSPYL5, UBAP1, EIF2B1, SART3, LSM6, CCNK, JAZF1, ILF2, TOP1, KTI12, SMC4, RPS24, AQR, NAE1, AFG3L2, NAA15, ARCN1,
WDR70, URB1, STX5, GINS3, ZNF207, RNMT, RTF2, INTS7, TRAPPC11, GRPEL1, GTF3A, ACTR10, CDC6, DDX41, SF3B6, ELOB, RPL7A, COPS8, DMAP1, SACM1L, GARS1, YRDC, TTI1, RPS18, PRMT5,
ESS2, URM1, RPL15, ZBTB35, MED22, TOP3A, PMPCB, PI4KA, PSMC2, RFT1, NCAPH, UBA2, SENP6, YPEL5, SNAPC4, ANAPC5, MAD2L2, RSL1D1, KAT8, EXOSC4, FCF1, TICRR, TAF1C, GAPDH, PPP6C,
UBE2L3, ROMO1, RPS12, CCT5, SRSF10, PSMG3, SMG1, RRN3, VPS33A, CPSF2, HAUS8, LSM3, ALG14, EFL1, PLK4, OIP5, CTU2, RBBP6, SUPT16H, NOL6, NUP205, TSEN54, SEC61G, HNRNPH1, HSPE1-MOB4,
PSMC6, VIRMA, CCT8, SMG6, NOC4L, SEM1, BRF1, INCENP, RPL36, BMS1, SYF2, SRP68, ALYREF, FNTB, CCND1, NXF1, GNL2, PPP1R11, MCM3, GTPBP4, IMP3, MAD2L1, ESF1, SOD1, INTS2,
MYC, SLC7A6OS, GBF1, SNIP1, POLA2, MDN1, DDX23, SRSF11, PES1, CACTIN, ZNF559, PSMD12, MED18, SNAPC5, INTS4, TPR, URI1, CPSF3, KIN, WDR3, HGS, PPAN, POLR2G, GTF2A2, ELP2,
UBA3, BRIX1, RIOK1, CCNH, RNPS1, POLR2H, POLD1, RPL22, LSM4, SNAPC2, SUPT5H, TRAPPC5, ZC3H8, RPS7, CHORDC1, NUDC, ITGB5, HMGCS1, RPL17-C18orf32, PRPF4, NOP58, HMGCR, RARS1, SNAPC3, ANAPC1,
LARS1, PRMT1, SMG5, CMPK1, RBBP8, RBM39, PFDN5, VHL, CDC40, POLR2K, DYNLL1, DHX16, EWSR1, PABPC1, PPARGC1B, POLR1H, ARIH1, RPLP1, SPDL1, LRRC37A3, THOC3, GEMIN6, ABCF1, RPS2, SETD1A,
SRP72, IPO9, CIAPIN1, NOC3L, KRABD5, MAT2A, CWC27, USPL1, LTV1, CENPT, ANAPC10, VPS45, SPCS2, SNUPN, POLR3C, RPP21, TUBGCP5, DCTN3, SHQ1, KIF20A, H2BC11, AFG2B, RPL37A, AKIRIN2, METTL14,
RPP25, CHCHD4, TAF5, PPP4C, NRF1, EXOSC7, HSPD1, NSA2, ATP6V1C1, NOL11, XRCC5, UTP18, CHMP3, WDR12, AFG2A, CCDC174, SNRNP48, PLRG1, TACC3, GJA3, TERF2, CIAO2B, RPN2, MED6, TBL3,
NOP10, BRD4, EPN3, YEATS4, SRP19, SKA3, TUBGCP3, ORC1, SASS6, ZSCAN20, PRPF40A, HMGN2, THG1L, GTF3C6, RPL13, TXNL4B, NFRKB, ZFP90, WDR7, GNB1L, HIRA, INTS8, INTS5, NOP14, DDX47,
DDX11, PCF11, VPS18, PPIL2, PSMC4, GTF2E2, RPL27A, NOP2, PSMB1, OR1J1, CENPA, RPS3A, MOCS3, RBM19, EIF4G2, AQP7, SHOC2, VPS41, HJURP, KRR1, WAC, POP7, TLN1, NUP160, UTP3,
H3C15, CUL1, ATR, CPSF6, EIF3M, ZCCHC9, DDX18, NCAPD2, RAD51, PDAP1, DDX24, TOMM40, UQCRH, CTNNBL1, SPRTN, COPS2, EXOSC10, SMARCE1, VMP1, GET3, PPA1, RPL6, NELFA, SYMPK, GTF2F2,
NUBP1, MRGBP, TSG101, PC, RRS1, ZNG1B, GTF3C2, CSTF3, EIF3H, NBEAL1, NDOR1, PPIL1, TELO2, ACIN1, POLD2, XPO5, POP4, MED4, CTR9, NOP16, HNRNPM, TIMM44, ETFB, NUP153, TMX2,
CHMP7, TARDBP, DNAJC8, DCTN4, COASY, RBM28, DDX51, TBCE, CSNK1A1, TMEM258, CEP131, IFITM3, UCHL5, ANAPC13, EXOSC5, KRI1, PDCD2, RPL7L1, ZBTB17, EIF2B4, NFYB, LONP1, OR5K2, DDX6, BRCA1,
DICER1, TEN1, PIK3C3, POLR3D, BOP1, RFC4, FIP1L1, CSTF1, MIS18BP1, CDK11A, RUMY2, NKAPD1, RPL34, TFIP11, NPAT, DDX20, PHAX, SRP9, SPATA31A6, BUD13, NSL1, MED28, MEPCE, EIF4E, EEF1A1,
MRPL10, UBR5, HYPK, SFSWAP, EIF6, BCLAF1, EIF2B5, TUBGCP6, DHX33, INO80, ATL2, AGAP6, OTOP1, NUBP2, BCAS2, PABPN1, WDR26, PRPF3, RBBP4, TIPIN, PSME1, CDAN1, EEF2KMT, YARS2, TAF7,
UPF1, CNN2, H2BC4, NRDE2, PTPN23, SINHCAF, PLA2G10, PSMD8, PELP1, THOC6, NUP107, GTF3C1, ALDOA, RGPD6, SUMO2, ZNF254, TMED7, CNOT1, TP53RK, RRP7A, ATP5MF, INTS14, EIF2AK4, SIN3A, MED26,
COPG1, LSG1, CUL3, ACTR2, NOTCH2NLA, PSMG2, SUGP1, CWF19L2, MRPL21, CENPC, TPP2, ZBTB11, HAMP, LCMT1, TRAF2, NR2C2AP, VPS13D, PTPA, POGZ, RPS15, RAC1, YAE1, RCL1, COG3, SDC1,
WDR18, ASNS, BDP1, VMA12, SLC35B1, PLEKHG3, AIDA, BUB1, KAT5, SDHC, EXOSC3, POLR1F, CCT7, GGTLC2, BCAR1, RPL36AL, TRA2B, GFER, ARRB1, NUP88, SDHD, LSM5, POLR3E, CINP, GOLGA6A,
CMTR1, CHTOP, DCLRE1B, SDAD1, TTI2, NUP214, YTHDC1, UBA52, MRPS21, VPS37A, PFN1, ATP6V1D, TOPBP1, UTP23, NUP155, EXOSC9, VMA22, MNAT1, NAA25, KANSL1, UBR4, FAM86B1, FGF10, GCN1, ACTR6,
RAD9A, FAM25G, STX18, TAF8, RSRC2, KLC2, CENPH, PTPMT1, ZCRB1, ZNF492, EEF1G, OR2T3, RPP38, EIF5A, RPS27, TSEN2, YBX1, POTEG, POLR1E, RRP15, NELFE, METTL3, TAF1B, CCNL1, TIMCC,
PYM1, PGS1, DDX39B, VPS16, ATP5F1D, NHP2, TTK, FARSA, HINFP, MPHOSPH10, MAEA, GTF2H1, PAK1IP1, RBAK-RBAKDN, UBE2H, RAB6A, RPRD1B, EIF3F, MED20, PRKAR1A, STRN, SRF, SPDYE1, RNF4, SUPV3L1,
NUP98, FMC1-LUC7L2, GTF3C5, DIDO1, CEBPZ, RIC1, FBXO5, ACTR1A, MMS19, H2BC14, PFDN4, SKP1, EIF4B, CHCHD1, MAU2, CUL2, RANBP2, TIMM10, KDM8, RNF8, TMED8, CTC1, GABPB1, INTS10, GMPPB,
PPM1E, IFT70A, TPT1, CDK6, MRPS23, PYROXD1, MTPAP, EIF5B, AATF, SRFBP1, EIF4A1, DNAJA3, SRCAP, CENPE, PGAM1, ERCC3, APC, 729574, OR7D4, DENR, RPE, FUBP1, SYT1, TARS2, BARD1,
PTK2, H2AC4, ATP6V1H, ANAPC15, DHX38, RNF40, NUDCD3, ZNF382, ZNG1E, ACTR5, TGS1, ISG20L2, GTF2A1, BTF3, MVD, EMC7, GABPA, NHLRC2, PPIA, RPS21, ZC3H18, ST20, TPX2, SARNP, RAD51C,
UBC, RAB7A, ATP5F1B, NBPF3, LCE1C, BTF3L4, TUBB8, RNF5, IFITM2, RPF2, RPAP3, OR4F4, TMA16, TBC1D3B, VEZT, ARGLU1, CBX1, SEC16A, TGFBRAP1, STN1, GALP, SP2, NOB1, EXOC7, WDR25,
NELFCD, LINC03124, CLSPN, POT1, H2AC12, RAF1, HNRNPL, RNF14, SRPRA, H2AC20, ATP5F1A, TTC1, RNF20, GSPT1, RPTOR, TOMM20, OSTC, ACTB, NOC2L, ZFP69B, CASC3, UTP11, NDUFAB1, WDR46, ZNF638,
WDR24, TIMM13, PPME1, KMT2D, ZNF317, TTF2, WSCD2, SMG7, H2BC6, H2AC13, UTP25, NOL12, NBPF11, ARFRP1, PTBP1, NUCB1, NOL9, CHTF8, TNNT2, MED7, COG2, RBM33, RPL41, NCKAP1, XRN1,
TERF1, CYFIP1, TOR2A, MRPL27, LSP1, URB2, DNAAF10, STIL, NDUFS5, KNL1, INTS6, NPM1, CDIPT, KDM2A, EXOC3, GTF2H4, NOL7, NUP62, DLG1, PPP1R7, ATP1A1, ARF4, ALG1L1P, DDX46, ELMO2,
EIF2S2, MARS2, CYCS, METAP2, PIP5K1A, AAMP, CEP85, CWC25, RAD17, OGFR, RTCB, H2BC13, UQCRQ, CENPL, PNN, ASB4, ATRIP, NDUFAF8, MKNK1, KANSL2, ZNF442, ABT1, EMC3, BAP1, VPS51,
FAM32A, GTF2H2C, ELAC2, ACTR1B, CHGA, DDX19A, LIAS, DCTN1, ATXN10, XRCC3, UNC50, GEMIN4, CACNB3, GNL3, ZNF407, MRPL45, HSPA8, SCAF1, PDE4DIP, RPSA, COG1, TSLIG1, RBX1, COX7C, DDX27,
PISD, EXOSC1, CXCL14, TEX10, MZT1, PDCD6IP, DDX19B, MSL1, ICE1, PRDM10, STAT5A, FNTA, RPS5, GTF3C3, TNNT1, RCC1L, SLC25A19, MRPL12, TIPRL, VPS8, TSFM, KIF2C, OR8D1, RPS19BP1, ADSL,
FLII, ARGFX, PAF1, GET1, TRMT5, MRPL53, DIMT1, KCMF1, PKMYT1, PABPN1L, MED27, OR6F1, OR2M3, C9orf78, RPS10, MRPL55, NOP53, GLE1, CFAP20, RBSN, MLST8, KRTAP4-2, OST4, ATP5F1E, NAA20,
RTTN, LAMTOR4, CHMP4B, SDHB, CTU1, SNRNP40, LIN9, UTP6, ABCG1, NAGLU, HAPSTR1, MYO1H, ANKS6, OR1J4, OR11H1, MRPL43, DDN, SKIC8, ADAR, DEK, STRIP1, IPO7, TTC4, GMPS, KLHL11,
NOL8, HECTD2, NPB, MRPL38, CFL1, USH1G, NDUFB4, TMEM184A, DLD, RTRAF, DGCR8, LAMTOR2, BCL2L2, ING3, COX5A, SDHAF2, CCNF, GSDMA, OR7A10, TAF12, SETDB1, PWP1, KRT10, CCDC86, CEPT1,
FTSJ3, CMKLR1, RNF168, UBXN4, UROD, ARPC4, NOM1, SAP130, MRPS34, ELP4, ZNF14, ZFC3H1, MRPS7, USP8, NDC1, NUP35, KRTAP5-7, CSH2, LURAP1L, PPP1R2, RPL30, H2BC18, PSMG1, TGFB1I1, CRKL,
ATP2B1, INO80B, TICAM2, GAK, PKM, RPL29, FNBP4, INTS15, MRPL57, SLC7A8, OR10Z1, MFN2, MCL1, MRPL4, PHF12, DCAF15, ATP6V0D1, PPP1CB, HARS2, MRPL49, TMSB10, PIK3R4, CLCC1, NOS1AP, ZNF506,
RTF1, AHCY, RGP1, HMGA1, PRODH, VPS72, NOP9, UBE2D3, EDC4, SLBP, CCDC59, EXOC5, PDCD7, FRG2, PNO1, MRTO4, MCRS1, ANKRD11, NUMBL, OR7A17, TUBA1B, GTF3C4, WWTR1, GEMIN7, CFDP1,
ILK, IYD, NCAPG2, FSAF1, DMRTA2, BTBD9, LLPH, OLFML3, ERCC2, PRRC2A, VRK1, NFYA, MYADM, SRSF6, LAMTOR3, MOG, CHMP1A, DHPS, ALG8, UFM1, ERICH6B, LRRC37B, WTAP, MED24, BNIP1,
MED21, DDX52, POU5F1B, TBP, MRPS16, GPX5, CAMLG, STRAP, SKP2, TEFM, GLUL, SRRT, MYBL2, ZNHIT6, NPEPPS, C1D, WDR33, PPY, SERBP1, PDS5A, TRAIP, SGSM2, INS, RAD52, ARPC3,
CHLSN, TIMM9, SKA1, SUPT4H1, SET, TRIP12, NUP54, MED9, PCNX3, LSM11, AARS2, HLA-C, RPF1, MAD2L1BP, GON4L, EIF1, DNM1L, FERMT2, NCOA5, ZNF676, CXXC1, CEP55, ADAT2, ITGB7, CORO7-PAM16,
TPRKB, DDX5, ZNF763, SMAGP, SHLD1, ELOC, MRPL16, OR4E2, GOLGA8K, ISCA2, MRPS27, ASH2L, KRT18, H2AC6, KIFC2, RIPK3, ZWINT, SLC1A5, TFPT, GYS1, DSCR4, CS, GPR17, PPP1R15B, FXN,
KIF14, MRPL33, SLC25A3, LRPPRC, NUMA1, SEC63, PRPF18, NASP, GRWD1, SIVA1, RXRA, AAAS, PPRC1, H3-3A, INTS13, CRACD, CENPS, PLEKHN1, BRCA2, METTL16, SMARCA4, DCAF6, KBTBD4, PEF1, API5,
MEX3A, TAF10, TIMM23, CDC26, CPNE7, BCL9, MANF, CEP68, RRP9, TUBA1A, PDCL3, PPP2R3C, FEN1, OR2T5, FOXL2, ZFP36L1, MRPS6, DIS3, ATP5ME, NCAPD3, PPP6R3, SREK1, ZNF692, GSTT2B, PPIAL4D,
TRIP13, PNPT1, EIF4G1, RRP1, SLX9, SLC9B1, CDK12, CNOT9, CDRT15P3, SURF6, EDAR, UBE2K, NRDC, LIN52, EXOC4, OR8K1, NPM3, DHFR, ANKRD49, ASS1, MRPS35, VCPIP1, LSM10, OR1E2, TAF1D,
SP1, CRIPTO, H3C13, ACOT12, SDHA, PRCC, HAPLN2, FOXR1, TRPV3, MINDY2, RRAGA, TPI1, SCNM1, ATP10B, NAF1, ALX3, YY1, SRRM2, H3-3B, TEPSIN, MIB1, KIAA1143, USP10, PCNT, ACO2,
PIAS1, LYSMD1, BIRC2, MST1, COG4, LAMTOR1, ESPN, PDHB, MED29, TAF2, PRSS50, EEF1B2, INO80E, DPY19L2, GTF2H3, ZFP1, MRPS14, PSD4, RRP36, COX17, RAB10, RGS2, DAP3, PDCD6, TPM4,
LENG8, HGF, ALKBH8, ATP5F1C, EP300, PGD, ERVW-1, CFD, ZNF273, AGAP5, IDI2, BRD8, MYG1, C1QTNF4, HECTD1, MED31, GNG13, OR2T34, KCTD10, VDAC1, RNF31, FAAP20, USP39, KCNC3, GTF2F1,
SRPRB, PPAN-P2RY11, MCMBP, STON1-GTF2A1L, KIF18B, NDUFS2, UBA5, RINT1, XYLT2, RBM42, NDUFB6, USP7, TGIF2-RAB5IF, MICOS10, DPH6, CYC1, EAPP, OXA1L, PDPK1, FDXR, CYB5R4, VARS2, ZNF574, RAD51D, THAP12,
H2AC8, DPF2, LDB1, TMED2, ZNF687, UBE2O, FRG2C, ORC5, GFM1, DNTTIP2, QRSL1, GLTPD2, ATP5PO, TUBD1, NAPG, DTX2, MRPS5

Cells: Calu-6 (Lung Cancer Cell Line)
Setup: Timecourse, 21 Days
Phenotype: cell proliferation
